Organism: Mus musculus
Source: Enrichr library Microbe Perturbations from GEO
Set type: genes differentially expressed after infection
Resource: http://www.ncbi.nlm.nih.gov/geo/

Up-regulated or higher (285):
0610030E20Rik, 1810064F22Rik, 2200002J24Rik, 2610028L16Rik, 2900034C19Rik, 4733401D01Rik, Meikin, 4930524B15Rik, 4932432N04Rik, Taf7l2, Susd6, Inava, A130033P14, A830010M09Rik, Actr2, Adam17, Agfg1, Agtpbp1, Ahcy, Aifm1, Akr1c19, Alkbh3, Amn1, Ampd3, Amy2a4,
Anapc4, Ap1ar, Ap4b1, Apba3, Apoa4, Appl2, Aprt, Arhgap36, Arl4a, Arnt2, Atp6v1e1, AU015791, B230219N05Rik, B4galt7, B930068K11Rik, Bax, BB086117, BC018473, BC031181, Bcap29, Bcar3, Bdkrb2, Btnl10, Zfp607b, C130050O18Rik,
C1qtnf12, C2cd5, Cacng2, Cap2, Card14, Cavin3, Cbx4, Ccdc71, Ccdc97, Ccm2, Ccnd1, Ccrl2, Cd160, Cd69, Cd8b1, Cdkn1b, Cdkn1c, Ces2g, Cfl2, Chrna5, Chrnb1, Chrnb2, Cidea, Cldn11, Clec4g,
Clmn, Clnkos, Cnksr2, Cpt1b, Creg1, Cul4a, Cyp24a1, Cyp4f39, D1Ertd228e, D2Ertd112e, Dcpp1, Dhx32, Dimt1, Dmp1, Dnase1l3, Dok7, Dusp16, Edem2, Eef1a2, Efcab14, Eif3c, Elovl7, Eml3, Emp1, Ephb6,
Erbb4, Evc, Fabp1, Fabp6, Fhl1, Fli1, Fos, Ftcd, Fut2b, Gamt, Gatad1, Gid4, Glud1, Gm10062, Gm10392, Gm10421, Gm10700, H3f5, Rnf228, Iqschfp, Gm2381, GM3601, Gm4274, Golm1, Hao2,
Hdc, Hkdc1, Hoxa2, Ier2, Ifna5, Irx4, Jph1, Kcnj10, Kdelr2, Keg1, Klb, Klhl18, Kpna4, Krtap12-1, Krtap19-9b, L3mbtl3, Lamb3, Lats2, Lcn11, Ldoc1, Lmbr1l, LOC100505293, LOC101056011, Lrig2, Lsm1,
Luzp2, Lztr1, Lzts3, Map1a, Mcub, Meis2, Mettl17, Mfng, Mgrn1, Mphosph6, Mpo, Ms4a15, Msgn1, Msh2, Msl3l2, Mtfp1, Muc17, Myrip, Mzb1, Nadk, Nags, Ncoa7, Ndufa9, Nfu1, Nifk,
Nipsnap2, Nkx2-2, Nmral1, Nsmce3, Nudt9, Nxnl1, Oit3, Olig1, Olig2, Olr1, Ormdl1, Panx3, Papln, Pard6g, Parp2, Pcsk7, Perp, Pex2, Pepf, Pgbd5, Phf8, Picalm, Pigq, Pik3cd, Pla2g4c,
Plekha6, Pnliprp1, Podxl, Polr1h, Polr2m, Popdc2, Ppp1r11, Prdx1, Prelp, Prl8a2, Prps1l1, Prps2, Psmc3ip, Psrc1, Pxdc1, Qprt, Rabgef1, Rasgrp2, Rcor2, Reep2, Rfx1, Rfx7, Rhcg, Rhox6, Rnaset2b,
Rnf39, Rpl28, Rpl36a, Rrp36, Samd9l, Samt3, Scn9a, Scrn2, Sdf2, Serpinb6c, Sftpd, Sh3bgrl3, Slain1, Slc26a2, Slc35g3, Slc37a1, Slc7a15, Slco1c1, Slco6b1, Slfn8, Smim7, Snord47, Snrnp27, Sntb1, Socs4,
Srsf1, Sst, St8sia2, Stambp, Stx4a, Sult1b1, Syne2, Tbl1x, Tcf23, Trgv3, Tff3, Th, Tifa, Tjp1, Tmc1, Tmem129, Tmem183a, Tmem68, Tmprss5, Tnpo2, Tomm70a, Traf1, Trmt112, Vac14, Vdac3,
Vdr, Vgll4, Vps51, Wfikkn2, Wwc2, Xpnpep2, Zc3h11a, Zcchc10, Zfp418, Zp1

Down-regulated or lower (315):
Hdac5, 6430501K19Rik, Csmd2, Plekhm3, Rhbdd2, Mid2, 2900046D03Rik, Anapc2, Gpr155, Them7, 4930556N09Rik, Ppdpf, Mesp2, Med9, BC002059, Ddx41, Pnrc2, Ncln, Ubl3, Gm17494, Pja1, Cyp2e1, Usp21, Nr4a1, Frrs1,
Stk31, Hoxc9, Gm15122, 9230110I02Rik, Srst, Rnase2b, Smpd2, Gipc2, Pan2, Riok3, Pate4, Gtf2f1, Gstm5, A530030E21Rik, Edem1, Drg2, Mcm4, Pabpc5, Brd2, Plpp5, Shq1, Pick1, Ndufa8, Tnfsf10, Dcdc2a,
Panx1, 4930540E01Rik, 4930512B01Rik, Ednrb, Abca1, Osbpl11, Usp29, Cog4, Prph, Arpc1a, Dhodh, Gm5547, Lsm7, Vmn1r49, Gm12863, Rhox5, Ghitm, Armc10, Alpk3, Aldh3a2, Spryd4, Cln3, GM19558, Itga2b, Gng3,
Asf1b, Prc1, D930002L09Rik, Sec14l5, Gm19589, Uchl3, Unc13b, Uvssa, Eif1ad6, Vstm5, Zranb2, Vdac2, Gar1, Abhd18, Brms1l, Fbxo8, Napa, Krtap5-3, Pmel, Utp15, Polr2a, Cenpn, Cyb5r4, Alpl, Gm9790,
H3c2, Svep1, Nagk, Gh, 4930428O21Rik, Cdc37, Exoc3l2, Dnajb12, Slc13a3, Zdhhc22, Map2k1, Lmo7, Mbd6, Zfp469, Gpr34, Tsen54, Alyref2, Lsm12, A130006I12Rik, 1700001G17Rik, Camk1, Ndufv1, Slc40a1, Ciao2a, Ppm1g,
Entpd1, Ric8a, Tm4sf20, Mir9-2hg, Cct7, Mrpl57, Dazap2, Irf5, 1810009N02Rik, Smurf1, D630004N19Rik, Tpst2, S100a7l2, Sec61g, Snx3, Ptbp2, Ulk2, Apbb1, A430005L14Rik, Cct8, Plcz1, Hamp, Soat2, Chchd2, Bmp2,
Ppme1, Gstt2, Septin9, Nop53, Gm15958, Synrg, Ahi1, Klrb1c, Mid1ip1, Hnmt, Fhl2, Shisa2, 1700008J07Rik, Rps4x, Cyp4b1, Ush1c, Abhd11, Adgra2, Rnpc3, Pigyl, Dcun1d2, Slc37a3, Cic, Ccl9, Il17rd,
C2, Gm9706, Strn3, Gtpbp3, Esco1, Rrp1, Nat8f2, 2810404M03Rik, Rpl23a, Thsd7b, Tmem19, Tbx6, Nabp2, Magoh, Cyba, Gm36723, D4Ertd199e, Tinag, Clp1, Rps5, Tmem236, Strn4, BC065403, Foxd2, 5430434N17Rik,
Emc4, Tyw1, Stk10, Adamts19, Sack1f, Man2b1, Nap1l3, Llgl1, Lxn, Copb1, AW556556, Ccdc73, Sugct, Chn1, Fryl, Cstb, Rab1b, A230072C01Rik, Tmem147, Phf1, Zfp286it, Tal2, Hnrnpul2, 5830448L01Rik, Syt5,
Fgg, Arhgef40, Mkrn2, Sap30l, Arhgef25, Lrfn4, Rhod, A730056A06Rik, Natd1, Ddx20, Rasl11b, Ddit4l, Srp54a, Popdc3, Bok, Pdha1, Dera, Uox, Gpn3, Cdh11, Ces4a, Pask, Dhx40, E130107B13Rik, Lrrc4,
Scx, Lrrc66, Frg1, Ttyh3, Slc9a1, Snn, C79240, Xylb, Galc, 8030456M14Rik, Slc2a4, Arl6ip1, Pkia, Rnd2, Syt9, 5730410E19RIK, Manea, Iyd, Atp1b3, Ino80, AA986695, Timp3, Med31, Nol3, Tcl1b4,
Cntnap2, Rpl35a, 1700120B22Rik, Ammecr1, Aurkaip1, Srgn, Tubgcp3, 5530601H04Rik, Utp3, Gstp1, Hsd3b6, Rdx, Smpdl3b, Gm8801, Ifi27, Cers2, Mrps18b, Elovl5, Serpinb1a, Rhog, A230083N12Rik, Ykt6, Mep1a, Fez1, Arfgef1,
Frem1, 9230112J17Rik, Dkk3, Rras2, Gripap1, Btg4, Pdyn, C3, Rbbp7, BC029214, Hmces, Cyp4a14, Rasa3, Mpnd, Cpne1

Gene set: Brucella suis (strain VTRS1)_mouse_J774.A1 macrophage cells_GDS4432_microbe:163
Study: GDS4432
